Organism: Homo sapiens
Source: Harmonizome dataset LINCS L1000 CMAP CRISPR Knockout Consensus Signatures
Set type: gene perturbation
Association: gene-gene associations by differential expression of gene A following perturbation of gene B
Measurement: gene expression by L1000 assay

Increased expression (250):
ATP6V1D, PRPF4, SPRR3, CD200, CSGALNACT1, PAK1, JPT2, MAL, RFC5, SPINT2, KRT13, SELL, XIC, LTA4H, PDE4B, ZDHHC6, MDFIC, EIF2S3, COG7, ASH2L, GCA, MMP12, ERAP2, SORL1, MYBL2,
RSL1D1, GUCY2C, SMC1A, RRS1, CARHSP1, CA2, TARP, CCK, PRKCH, PRIM1, IL1R2, DAZAP2, MPO, HS2ST1, PTBP3, SET, ALDH5A1, KIF5C, TNFAIP3, MED6, ABHD10, UQCRC2, NUDT21, PLPBP, MKI67,
DHTKD1, COMMD10, ADI1, SMCO4, SYT1, MTHFD1, CETN2, CTSS, SMC2, CHEK1, GALNT12, GPD1L, CLNS1A, HAUS4, RCAN1, BSPRY, SYK, DLGAP5, PTK2, BCL11A, ALCAM, B3GNT2, GSTP1, VAPB, DNTT,
TBC1D1, HOXB7, CCNA2, SORD, POLR2I, IL27RA, NME4, ALDH1A1, IFT52, AGTPBP1, SLC16A1, FZD5, MYO1C, TCEAL2, RAB11FIP1, SLC47A1, CAND1, DCXR, TARBP1, PITPNC1, FTO, RNF130, ANXA3, NUP37, HILPDA,
RHOB, GDE1, PSMD5, ALDOC, ESD, UGP2, PLP1, ALDH7A1, UNC13B, PUF60, NCBP1, TAF9B, KCNJ15, CRIP1, ENTPD1, NKX2-1, SERPINB1, RALB, IL2RG, ATG5, LIPT1, EPHA1, RPRD1A, TMEM38B, TFF1,
ZNF200, KIF18A, NUDT9, ABCG2, RHCG, GPI, TMOD3, WSB2, DARS1, B4GALT6, ADGRE1, CHMP2B, LMNB1, BCAT1, PEBP1, GIMAP4, CCP110, EXOC5, MTARC2, APOBEC3B, MRPL42, MYO5C, MSH2, CCT4, GDI2,
TCEA1, TOX, SMAGP, SLC15A2, FLI1, NDUFAB1, OXA1L, CNN2, DDR2, RNF125, BORA, POLE3, MAP2K6, MNDA, ZNF184, FKBP5, ADPRM, CHEK2, EIF3K, MTUS1, FGFBP1, DDHD2, CWC25, RAD51, CD74,
ERLIN2, MALL, KDM3A, CNN1, GLE1, SERPINB9, COG4, PARN, ENO2, KLK13, ABLIM1, MSMO1, WFDC2, CLDN10, ACTB, IER3, ZNF204P, OIP5, DUSP22, SLC2A5, DHRS3, BUB1, SRP72, CD27, TMEM135,
ELMO1, POU4F1, PCCB, EDNRB, HSPD1, PRMT1, ERH, ARHGAP26, ASCL1, PLN, SLC4A1, MRPL36, RNF167, ACTG2, GNAQ, PSMB3, IRS2, AP1S2, SRSF1, RBMX, CFDP1, MRTFB, TPX2, IQGAP2, MPP1,
SHCBP1, HSPH1, BCL2A1, HAUS7, VWA8, TPM2, SLC22A4, CDC6, KLK12, NCAPD3, COQ2, GMPR2, ERG28, CADM1, TDP1, NAB1, RAB15, VBP1, CHRNA5, RPS5, PLAUR, NRGN, CENPN, TSPYL4, KRT18

Decreased expression (248):
RPS4Y1, SSBP2, MMP1, SNAI2, RNASE1, APOD, PDGFRA, KDM5D, ARHGAP29, SCGB2A2, DEGS1, IFI6, PERP, MX1, SCGB1D2, DCN, CXCL14, IFI27, TXLNA, EIF1AY, THBS1, PEG10, IFI44L, NOTCH2NLA, PDGFC,
FN1, SPINK1, PMP22, DYNLL1, TIMP3, NVL, ISG15, SRPX, SPON2, CCL2, SCGB2A1, CTSK, HTRA1, COLEC12, SEMA3C, AKR1C2, TPSAB1, TFPI2, DDX3Y, JCHAIN, AHNAK2, DNAJA3, AHR, TGFBI, TIMP1,
LAMB1, AKR1C1, PTK2B, AZGP1, AMIGO2, TOX3, ECM1, HSD17B2, LY6E, CYP1B1, RHOBTB3, CPB1, ANGPTL2, SERPINA5, GADD45A, NEAT1, TBC1D9, IFIT1, CDH11, TM4SF1, DKFZP586I1420, COL6A3, PLAAT3, SKIC2, RRAGA,
FTH1, NOTCH2, SLC38A1, ADH1B, JAG1, ANPEP, PTN, MIR22HG, SCUBE2, LEF1, ASS1, MGLL, FBLN2, NFATC3, FIS1, NT5E, NSUN5P1, MAF, SERPINF1, LMNA, DNAJC12, HMOX1, SIKE1, ZBTB20, TDO2,
CFB, SGCE, RTN2, PXDC1, IRF7, MXRA5, NXN, TXNIP, RGL1, SEMA5A, SDC3, DSP, CCL19, DCLK1, RND3, WSB1, IGFBP1, MATN2, VTCN1, STAB1, ITPR3, DUSP5, CEL, AEBP1, KLC1,
PCOLCE, WASL, IFI44, TRIO, PHLDA2, COL3A1, KLK5, KRT23, LGALS1, COL4A5, GNAS, HNMT, KIF5B, CNPY3, NBPF10, SLC2A6, HIP1R, EMP1, NOTCH1, ISLR, CHI3L1, IPO13, ITGBL1, CLC, FLNC,
GNG11, NID2, PTP4A2, IER5, CLEC3B, FGFR1, C3, KAZN, PTP4A3, RIN2, OBSL1, MICAL1, TUBB2B, REC8, MBL2, PLAT, PDGFRB, FRZB, NPEPL1, KRT19, PPP1R14B, CTSD, GEM, MLPH, ACADVL,
AMOTL2, SLC30A1, COL16A1, TMEM45A, AKR1C3, PLXNB2, PTGDS, TSPAN15, STK26, CDC42EP3, LOXL1, EMP3, AHNAK, PFKM, COMP, TPST1, KANK1, PIK3CA, EEF1A2, NAV3, PID1, CTSA, C11orf24, RSAD2, NNMT,
ADAM9, LDOC1, G0S2, ALB, MICALL2, MYC, MVP, FBLN1, COL14A1, PCDH9, FST, FNDC3B, CAPN2, SELENOP, PLCB3, SLC4A7, SH3BGRL, SCAF4, TNNT1, BTG1, APOB, CHST15, KCNE4, CLU, TGFBR3,
KCTD12, EML3, IGF2R, HABP2, LIMCH1, PLEC, AKR7A2, ENPP1, CCNL2, COL6A2, CPSF4, SLC20A1, RBCK1, PDGFA, BPHL, DNMT1, SUCO, UGDH, PITX3, RBFOX2, GGTLC1, CRYAB, PLEKHA5

Set: LAG3
lymphocyte-activation gene 3. Lymphocyte-activation protein 3 belongs to Ig superfamily and contains 4 extracellular Ig-like domains. The LAG3 gene contains 8 exons. The sequence data, exon/intron organization, and chromosomal localization all indicate a close relationship of LAG3 to CD4. [provided by RefSeq, Jul 2008] (NCBI Entrez Gene Database, 3902)
Link: https://ncbi.nlm.nih.gov/gene/3902
